Organism: Homo sapiens
Source: Harmonizome dataset NIBR DRUG-seq U2OS MoA Box Gene Expression Profiles
Set type: drug perturbation
Association: gene-drug perturbation associations by differential expression of gene following drug perturbation
Measurement: gene expression by RNA-seq

Increased expression (5):
- DHRS2 (dehydrogenase/reductase 2)
- MYL6 (myosin light chain 6)
- SKP1 (S-phase kinase associated protein 1)
- RPL11 (ribosomal protein L11)
- ANAPC16 (anaphase promoting complex subunit 16)

Decreased expression (3):
BCAR1, RELL2, CXCL14

Set: BF-54-GX35_1uM
Dose=1uM (Novartis)
